# CRCGN014_HEPG2_24H:D21

Organism: Homo sapiens
Source: Harmonizome dataset Carcinogenome Chemical Perturbation Carcinogenicity Signatures
Set type: small molecule perturbation
Association: gene-small molecule perturbation associations by differential expression of gene following small molecule perturbation
Measurement: gene expression by L1000 assay

iq 21.02 um perturbation at 24 h in HEPG2 (Carcinogenome)

Increased expression (17):
- P4HTM (prolyl 4-hydroxylase, transmembrane)
- INPP4B (inositol polyphosphate-4-phosphatase type II B)
- NMU (neuromedin U)
- ST3GAL5 (ST3 beta-galactoside alpha-2,3-sialyltransferase 5)
- PPARG (peroxisome proliferator activated receptor gamma)
- MSRA (methionine sulfoxide reductase A)
- PNKP (polynucleotide kinase 3'-phosphatase)
- CHN1 (chimerin 1)
- NOSIP (nitric oxide synthase interacting protein)
- TREM1 (triggering receptor expressed on myeloid cells 1)
- DIPK1A (divergent protein kinase domain 1A)
- SFTPB (surfactant protein B)
- CNPY3 (canopy FGF signaling regulator 3)
- GARRE1 (granule associated Rac and RHOG effector 1)
- NES (nestin)
- KDM5A (lysine demethylase 5A)
- SLC75A1 (solute carrier family 75 member 1)

Decreased expression (14):
HSD17B11, PCCB, ST6GALNAC2, IARS2, PGAM4, PTPRK, FBXL12, CCP110, MAPK13, INPP1, C5, GADD45A, FGFR4, SOAT2
